Organism: Homo sapiens
Source: Harmonizome dataset LINCS L1000 CMAP Signatures of Differentially Expressed Genes for Small Molecules
Set type: small molecule perturbation
Association: gene-small molecule associations by differential expression of gene following small molecule perturbation
Measurement: gene expression by L1000 assay

Increased expression (8):
BASP1, CD59, LSR, TIMP4, EGFR, IGKV1-5, DRC9, TNC

Decreased expression (12):
1060P11.3, CD93, CDH11, CDKN2A, CES1, CYP4B1, FGG, ITGA4, MGP, RFX5, SORL1, THY1

Set: BRD-K57179821_-666_MCF7_6.0_h_10.0_um
